Ataxias proposed new autosomal recessive, PMC5324265 (Table1)
Homo sapiens, Enrichr library Table Mining of CRISPR Studies

Study: PMC5324265
Set type: hits from tables of published CRISPR screens

Genes (44):
ABHD12, APTX, ATCAY, ATM, ATP8A2, CA8, COQ8A, CWF19L1, CYP27A1, DNAJC19, DNAJC3, FXN, GRID2, GRM1, KCNJ10, MRE11, MTPAP, PCNA, PIK3R5, PMPCA, PNKP, POLG, RNF216, RUBCN, SACS,
SCYL1, SETX, SIL1, SLC9A1, SNX14, STUB1, SYNE1, SYT14, TDP1, TDP2, THG1L, TPP1, TTPA, TWNK, UBA5, VLDLR, VWA3B, WDR81, WWOX
